# MIB1

Organism: Homo sapiens
Source: CM4AI KOLF21J CRISPRi Gene Perturbation Atlas, Harmonizome

Up-regulated genes (208):
ABCA10 ABCD2 AGAP2 AGBL4 AHSG AMPD1 AQP8 ARHGAP12 ARHGAP20 ART1 ASDURF ASTL B3GALNT2 B3GNT2 BMP5 BMPR1B BTBD16 BTK C11orf87 C13orf46 C6orf58 CACNG3 CAPN11 CARD9 CBY2
CCDC166 CCDC178 CCDC38 CCDC83 CCDC9B CCR3 CCR6 CD1D CDC42BPB CEBPE CERKL CFAP100 CHMP3 CHRD CHRM4 CHRNG CPA2 CPA3 CPZ CST7 CTSE DCAF10 DDI1 DDX4 DEFB109B
DENND5A DHX29 DLK2 DMRTC1B DND1 EIF2S3B EIF3CL ELOVL6 ENTPD8 ERVH48-1 ESR1 F11 FAM163A FAM240A FANCD2OS FBXL2 FBXO30 FETUB FRG2C FSHR GARIN2 GBP4 GFOD2 GMFG GNAQ
GOLGA8J GOLGA8Q GPR45 GPRC5A GPX5 GSDMD HBM HIGD1C HLA-DQB2 HSPB2 HUS1B IDH3A IGSF23 IL2RA KCND3 KCNJ15 KRT10 KRT86 LANCL3 LAX1 LMNTD1 LOC107986837 LRRC38 MAB21L3 MAEL
MAGED4 MAP3K19 MAP9 MC5R MCTP2 METTL25 MIXL1 MPIG6B MS4A18 MT3 MUC5B MYL10 NAB1 NHLRC1 NHLRC4 NLRP6 NOBOX NPIPA8 NPPB NTN5 NWD2 OCM2 OR13G1 OR56A3 OR7D2
OTUD6A PACSIN3 PAX2 PAX7 PCDHB1 PHOSPHO1 PIH1D2 PIP4P2 PLCD4 PMP2 PON2 POSTN POU3F2 PPM1K PRB3 PRSS33 PSG9 PTGER1 RAX2 REELD1 RFXAP RGS21 RIBC1 RNASE6 RSPO1
SAG SECISBP2L SEMA3A SERPINB8 SH2D4A SH3BGR SKOR1 SLC45A2 SLC52A1 SLC6A19 SLCO2B1 SMIM15 SMIM43 SPACA5 SPDYE2B SPEGNB SPEM2 SPRR2F SPTBN5 SRGN STKLD1 TAGLN TBX20 TCAP TCIM
TEX48 TEX53 TIAM1 TKTL2 TLR4 TLR6 TM4SF1 TMEM176B TMEM215 TMEM270 TPBGL TPTE TRIM31 TRIM77 TSPAN1 TSR1 TTC36 TXLNB UBE2R2 UGT1A10 UGT2B7 UNC45B USP26 VWA7 WEE2
WFDC1 WFDC8 WFDC9 ZAR1 ZDHHC11B ZDHHC2 ZNF426 ZNG1F
